Organism: Mus musculus
Source: Enrichr library RNAseq Automatic GEO Signatures Mouse
Set type: genes differentially expressed between conditions of a GEO RNA-seq study

Up-regulated or higher (250):
Ankrd16, Sult1a1, Gm15280, Zbtb16, Anxa7, Net1, Nfkbia, Dnajb5, Fhl5, Ppfibp1, Atosb, Habp2, Asrgl1, Wdr1, Bnip3, Xirp2, Abcg2, Myot, C2cd2, Fam13a, Dot1l, Retreg1, Abra, Egln3, Trib1,
Tmc7, Nopchap1, Stim2, Pdpk1, Gadd45g, Rnf115, Atp6v0c, Gck, Mms19, Pdlim1, Exosc10, Ripor2, Myh1, Ube2f, Mlph, Trafd1, Ifrd1, Arhgap35, Rasgef1c, Usp28, Hbegf, Smtnl1, Cab39, Ankrd9, Ciz1,
Golga3, Intu, Usp54, Slco2a1, Shisa3, St3gal5, Micall1, Plekha5, Cd27, Slc4a8, Myh2, Ggt5, 2310002L09Rik, Malt1, Slc38a3, Klf13, Tnfrsf12a, Tiam2, Psmc4, Myh10, Klhl34, Rsrp1, Map3k6, Smarcal1, Macf1,
Ipo5, Il31ra, 1700025G04Rik, Nt5c2, Dok7, Slc25a27, Phka2, P2rx5, Tbk1, Spock2, Dync1li1, Tbc1d1, Myh3, Mertk, Adrb2, Bcl2l1, Itga4, Ssh2, Galt, Slc43a3, Mknk2, Atp13a1, Myom3, Mycbp2, Tnni1,
Atoh8, 2310057M21Rik, Efcab6, A930003A15Rik, Aqr, Fhad1, Nlrc3, Rab3gap1, Cystm1, Slc38a2, Qsox1, Per2, Musk, Hspa1l, Dpep1, Slc25a30, Adh1, Ccdc180, Ddx21, Hoga1, Ercc5, Eif2ak1, Foxo3, Nvl, Gcsam,
Gadl1, Ddah1, Bltp3b, Abcb4, Glul, Kdm3a, Kars1, Atf3, Epx, Mt1, Ccn1, Wee1, Ces5a, Rab3gap2, Chd7, Errfi1, Ccdc136, Btg2, Otulin, Rbl2, Ube2g2, Ahcy, Tcp11l2, Stt3b, Fkbp5,
Otud1, Heatr1, Hsf2bp, Cry2, Abcc5, Mtus2, Dusp26, Greb1, Mylip, Saxo6, Plpbp, Psmd7, Aopep, Ccndbp1, Usp31, Hprt1, Hsp25-ps1, Serinc3, Ankrd1, Prodh, Agfg2, Mustn1, Usp25, Lmod2, Ehd3,
Ezh1, Slc66a2, Otog, Depp1, Gabarapl1, Slc15a4, Ldlrad3, Ivd, F2r, Bco1, AW549877, Timp4, Pi4k2a, Gm9949, Pappa, Hdc, 4933411K16Rik, Ppara, Cast, Slk, Agrp, Naa25, Ppme1, Hspa4l, Atp8a1,
Fbh1, Anxa4, Osmr, Adora1, Zw10, Mybph, Nolc1, Tlr4, Jade2, RP24-560O24.2, Acer2, Cimap1c, Lmcd1, Aimp2, Sgk1, Pik3ca, Xirp1, Paqr8, Scn3a, Slc10a6, Nr4a3, Klf9, Prss23, Hif3a, Aff1,
Clca3a1, Rgcc, Arhgap26, Csrp3, Cyfip1, Per1, Sbk3, Ddit4, Mavs, Mtmr14, Usp53, Mettl21c, Mt2, En2, Gpr65, Agbl1, Nfat5, Cnot1, Helb, Cipc, Tsc22d1, Zbtb38, Rcan1, Tmem52, Lvrn

Down-regulated or lower (250):
1110002E22Rik, 4921524J17Rik, Ablim2, Abracl, AC109138.1, Agtr1a, Aknad1, Akr1b1, Alad, Amigo1, Angpt1, Angptl2, Ano5, Apln, Aqp4, Arhgap18, Arl6ip6, Arsi, Asb10, Atg5, Atp5mk, B3galt2, BC052040, Bche, Bhlhb9,
Bmpr1a, Bzw2, C1qtnf2, Cacng6, Calm2, Calm3, Calml4, Carnmt1, Carns1, Ccdc69, Ccdc85b, Ccl12, Ccng1, Ccr1, Cd180, Cd209f, Cd276, Cd3e, Ckap4, Cmbl, Cnn2, Cnst, Coprs, Crot, Cx3cr1,
Cysltr1, Dab2, Dach1, Dact1, Dact3, Dbp, Ddit4l, Dhrs7c, Dipk1a, Dnajc19, Dse, Dut, Eda, Efhd1, Eml1, Exoc6, F830016B08Rik, Fam131a, Fam167a, Fam204a, Fam3c, Fam78a, Fbxl22, Fcrl2, Fer1l6,
Fgf1, Fkbp14, Fkbp7, Fndc1, Frzb, Fsbp, Fscn1, Fzd8, G0s2, Galk1, Gja5, Gkn3, Glipr2, Gm10406, Gm14305, Gm15387, Gm3667, Gm5105, Gm5111, Gng10, Gnl1, Gpc4, Gpd1, Gprc5c, Gpx8,
Grb14, Grip2, Gxylt2, Gypc, Hat1, Hdac2, Hdac9, Hic1, Homer3, Hpgd, Ifngr2, Immp1l, Ing2, Insig1, Jade1, Kbtbd13, Kcne4, Kcnh2, Kcnj8, Klhl23, Klhl41, Klhl8, Ky, Lhfpl2, Lin28a,
Lmo2, Lrrc38, Lrrc39, Lsmem1, Lynx1, Magoh, Map2k1, Mdga1, Mex3b, Mkks, Mknk1, Mlf1, Mllt3, Mmd, Mospd1, Mpp3, Mrpl27, Mrps33, Mstn, Myl9, Nabp1, Nat1, Ndufaf8, Ndufv2, Nme3,
Ntmt2, Nudt2, Nudt3, Oaf, Olfml2a, Ostc, Parm1, Pcdh20, Pdcl, Phactr1, Phkg1, Phospho1, Pja1, Pkia, Plaat1, Plcd4, Pofut2, Pole4, Ppat, Prnd, Prorsd1, Prr32, Prrg1, Prxl2b, Ptpa,
Pvalb, Pycr1, Qng1, Qpct, Ramp1, Rap2c, Rflnb, Rgl1, Rgs2, Riiad1, Rnd3, RP23-220F20.2, Rtn4, Rxrg, Samd7, Scn4b, Scrn2, Sdhaf4, Selenof, Sema3c, Sertm2, Sfrp4, Sirpa, Slc38a10, Slc5a6,
Slf1, Smim13, Smim30, Smim5, Sobp, Sohlh2, Spon2, Spry2, Ss18l2, St6galnac6, St8sia4, St8sia5, Stbd1, Tars3, Tceal1, Tceal3, Tceal8, Tceal9, Tdrp, Tfrc, Tmem126b, Tmem233, Tmem256, Tmem64, Tmem70,
Tmem9, Tmod4, Tmsb10, Tmsb4x, Tmtc2, Tnfrsf11b, Tpbgl, Trappc2b, Trim13, Trmt2b, Tsen34, Tsfm, Tspan12, Tspan15, Tst, Ttyh3, Ufsp1, Usp1, Usp46, Wfdc1, Wnt11, Wnt5a, Zfp1008, Zfp423, Zfp449

Gene list: Klhl41 Stabilizes Sarcomeres Nonproteolytic GSE95543 1
Study: GSE95543
